CPC006 THP1 6H-BRD-K10705233-40.0
Homo sapiens, Enrichr library LINCS L1000 Chem Pert

Set type: genes differentially expressed after treatment with a drug or compound
Resource: https://clue.io/

Up-regulated or higher (129):
ACAN ACOX1 ACTG1 ADCY2 ADH5 ADSL AFF1 AHR AKIRIN2-AS1 ALDH7A1 ALG12 ALOX5AP ANXA2P1 ANXA2P2 APOE APOF ASRGL1 ATF1 ATG4A ATP13A1 ATP2B3 ATP6V0A1 ATXN1 AVIL BAP1
BCLAF1 C2CD2L C2CD5 CA4 CAPN10 CARMIL1 CBLL1 CCL25 CD33 CDH3 CDHR1 CLPX CORT CTNNAL1 CUL4B DAPK1 DECR2 DHRS7 DKFZP434A062 DKK3 DLEC1 DNASE1L2 DPT DTL DTX2
EI24 ELP3 EPS8 ERLIN1 FAM149B1 FAM153A FBXO9 FGFR2 GABPB1 GALNT3 GJB3 GOLGA2 GYS1 H2BC8 H4C1 HDAC6 HMBS HNRNPH3 HUNK HUS1 HYAL4 IDH3A IGHM IMPDH1 INF2
INHBE IPPK ITGA4 ITGA8 ITGB3 ITM2B KAT7 KDM4A KDM4B KIF18B KLHL27 LAP3 LILRA5 LINC03124 LPAL2 MAP7 MARS1 MEAK7 MOG MVB12B NOSIP NPBWR2 NPHS1 NPHS2 NR0B2
NR2F6 NTRK2 P2RY13 PGAM1 PLA2G2E PMP22 PMPCA PNLIPRP2 PRKX RARB RBCK1 RELB RNF19A SIGLEC8 SLC25A13 SLC27A3 SPICE1 ST3GAL6 TAPBPL TAX1BP1 TBC1D1 TGM3 TRIM13 TXNRD1 VAMP2
ZNF329 ZNF821 ZNF83 ZWINT

Down-regulated or lower (62):
FNBP1, TMEM267, CAMK2A, TNIP1, ANO10, C8orf44, APC2, ADRA1A, PTPRK, NRAS, DRAM1, RBMS1, QTGAL, ATP6V1D, EFHC1, CDC45, CEND1, CDH19, RXYLT1, ADO, CYP1A1, SMNDC1, HCG4B, NIPSNAP2, EGFL6,
ACRV1, AP3S2, KLHL21, SGCB, ABCF3, IER3, ABHD2, ABCF1, CNOT4, CCND3, CTNNA1, CYLD, DUS4L, GUCY1A2, ATXN7L1, HLA-B, ARF1, BHMT2, ATP2A3, ARL1, DPP6, GABPB1, IFNA2, EPHX2, CEP135,
LYN, CTBS, CLTB, PTK2, H2AC4, SPDL1, SMARCC1, CAST, MRPL19, IKBKE, EED, CLINT1
